Organism: Homo sapiens
Source: Enrichr library LINCS L1000 Chem Pert
Set type: genes differentially expressed after treatment with a drug or compound
Resource: https://clue.io/

Up-regulated or higher (137):
ABCA5, ABCA6, ABCC5, ACTB, ADAP1, AHNAK, AKIRIN2-AS1, AKT3, ALDH3A1, ALG12, ALOX5AP, AOX1, APOE, ARG2, ARHGAP19, ARHGEF3, ARPC2, ATP2B3, ATRX, AURKA, BCL2L10, BCL7C, BHMT, BMP7, C1orf116,
CA4, CACNA1D, CACNA1G, CBFB, CCDC106, CCHCR1, CCND2, CCR9, CDC42EP4, CDH3, CEBPD, CFDP1, CFH, CGGBP1, CINP, CLDN5, CMC2, CNTNAP2, COL1A1, COL4A3, COL6A3, CRX, CSF2RA, CTF1, CTSS,
DCAF6, DICER1, DLEC1, DNAI2, DOC2B, DPYSL3, DYRK1B, DYRK2, EDA, EFNB2, EI24, EP300, EPHA3, EPHX2, ERBB3, ESR1, FAM149B1, FAM174C, FBXO9, FGF5, FKBP1A, GAA, GPATCH1, GYS1, H2BC4,
HCN2, HDAC6, HEBP1, HES1, HIC2, HLA-DMA, HLF, HLTF, HOXA11, HRC, HSPH1, HTRA1, IDS, IGHM, INVS, KAZALD1, KCNK1, KCNK7, KLHL26, LINC01565, LMO4, MAP2K2, MEIS3P1, MELK, MTMR7,
NBR1, NCR3, NOSIP, NR0B1, NR0B2, NUDT7, NUDT9, NUP62, OAT, ODR4, OXSR1, P4HA2, PBX1, PHGDH, PKLR, PMAIP1, PMEPA1, PMM2, PRAF2, PRPF18, PSMB5, PTK2B, RAD50, RASGRF1, REEP5,
RNF34, RUSF1, SH3BP5, SMC1A, SNHG32, SYNGR3, SZRD1, TAF1A, WASHC3, ZSCAN12, ZXDB, ZYX

Down-regulated or lower (182):
ABCC6, ABCC8, ABCE1, ACADL, ACTB, ADCY2, ADI1, ADSL, AGAP2, AJAP1, AKAP1, AKAP6, AKT1, AKTIP, ALPL, AMACR, APAF1, APBA3, APC, APOA1, ARHGAP28, ARHGAP35, ARTN, ASAH1, ASB1,
ASMT, ATM, ATP2A3, ATP6V0A2, ATP6V0E1, ATP6V1D, B4GALT7, BAHD1, BBC3, BBIP1, BCAP29, BCLAF1, BLMH, BTD, BTN3A1, C22orf31, C2CD2, CA12, CACNA1I, CALM1, CARS2, CBFA2T2, CCNC, CD47, CD53,
CD55, CD82, CD84, CD86, CD8B, CDC123, CDC14A, CDC14B, CDH18, CDKL5, CDKN2D, CENPA, CES3, CHKA, CHML, CHRD, CHRNA4, CILP, CLEC5A, CNIH1, CNOT8, COA1, COL4A6, COL5A1, COX7A2,
COX7B, CR2, CSGALNACT2, CTAGE1, CUL9, CXCL9, CYP2A7, CYP2D6, DAAM2, DAXX, DCK, DEGS1, DHX9, DKK3, DLGAP1, DLX4, DNASE2, DPT, DUSP3, EHD4, ELMO1, ELSPBP1, EMCN, ENPP1, ERG,
ERG28, EXOC1, FBRS, FERMT2, FGF18, FGFR2, FRZB, FTSJ1, GAB2, GABBR1, GABRA5, GABRG2, GADD45B, GAPDH, GEMIN4, GFI1B, GH1, GMNN, GOLPH3, GPLD1, GPRASP3, GRAMD1C, GRK3, GTF2A1, GTF2H4,
GUCA2B, GUCY1A2, HAUS7, HLA-DQB1, HMOX2, HROB, HTT, ID4, IL27RA, ISL1, KHDC4, L1TD1, LRRC41, LSR, LYRM1, MFNG, MNAT1, MYL9, NAV2, NENF, NIBAN1, NOTCH1, NPR2, NR2E3, NUP133,
ODAD2, OXA1L, OXCT1, PPP2R5D, PSME1, PTPRC, PVALB, PVR, PYY, RAB27A, RADX, RPA1, RPN1, RRN3, RTL10, SATB1, SNCA, SPAG7, STAMBP, STAT5B, SUGCT, TENT4A, TGFBR2, THAP11, TIMM17B,
TMED10, TRAM2, TSKU, UFM1, WASF3, WDR83OS, WIPI1

Gene list: CPC006 HA1E 24H-parthenolide-10.0
